Organism: Homo sapiens
Source: Enrichr library LINCS L1000 Chem Pert
Set type: genes differentially expressed after treatment with a drug or compound
Resource: https://clue.io/

Up-regulated or higher (75):
ADCY9 AGER AKAP13 ANK2 APBA3 APOE ARHGAP26 ATP5PO B9D2 BCL6 BCR CALHM2 CAPN9 CBLB CBLL1 CDK10 CGREF1 CNOT8 COCH COX7C CPA2 CUL5 CYP1A2 DICER1 DOCK6
DPT DYRK1B ECEL1 EID1 EIF3M EIF5A EIF5B ERG28 FEN1 FOXJ1 HAX1 HBB HSPA1L IDH3B IER3IP1 IFI44L IGFALS IL22RA1 LDB1 LILRB3 LMF2 LPCAT4 MAP2K2 MEIS3P1 MTMR7
NABP2 NBR1 NCR3 NEU2 NFIL3 NOS2 NOTCH2 NPC1 NPTN NRP1 PATJ PHC1 PPFIBP2 PPIB PPID PROM1 PSG3 RADX RETREG2 RIPOR1 SMARCA4 TGM2 WASHC4 WDR83OS ZSCAN2

Down-regulated or lower (144):
CTRL, IFNA2, STAT5B, HNRNPH2, ZNF160, CYLD, DERA, FAM149B1, CDC40, ACAA1, GFPT1, DSN1, HNRNPAB, FLAD1, FZD3, FZD1, HKDC1, KAT6A, ARID5B, NALF1, GAL, FAM149A, MELK, PSPH, DDX4,
WASHC3, DIP2C, SMNDC1, CCN2, CAPRIN1, PAX8, CALU, CCND3, CHI3L1, DNAL4, LAMP5, DIPK2B, GMPPA, CASP10, EDNRB, JPT2, ARL6IP1, CHRNA5, EIF1AX, PPP1R14B, CTF1, AQP1, PAXBP1, ATP6V0E2, APOM,
ADH5, BSPRY, EED, HGD, RAC2, SH3BP5, GSK3A, AMDHD2, ATF1, EGFR, CACNA1I, DPYSL3, B3GALT1, CTTN, PPAT, SLC25A14, LPGAT1, CCHCR1, FAM153A, MARS1, IGHM, AURKA, ANGPTL2, CDK6, HIF1AN,
AMACR, FDFT1, CA4, HDAC6, CHIC2, LHX1, AKR1B1, HCG4B, DMAC2L, DOC2B, ARHGAP25, DICER1, ADAMTS7, ABCA5, PSMD2, DAXX, HSPH1, TASOR2, HEG1, KIF14, GABRA4, GAS2, GJB1, FOXC2, CCR9,
CALM1, ATXN7L1, LDLRAD4, GUCA1A, ZBTB3, NALF2, LSM14A, CLDN7, CD84, ICAM1, CCKAR, HNRNPH3, ELAC1, FUT7, CAMK1G, HROB, FTCD, JMJD6, KLHL21, ADAM22, DKC1, CASP3, EIF2B3, CYP27B1, CARMIL1,
TMCO1, ZNF586, ATP8B4, CCL5, TCERG1, IARS2, ABCA6, CRBN, SOX11, PHGDH, BTG3, FGFR2, S100A13, NOSIP, COL9A2, MTERF3, FCGR2C, FFAR3, MVB12B

Gene list: CPC011 PC3 6H-doxorubicin hydrochloride-10.0
